Set: piroxicam-7445
Species: Homo sapiens
Database: Harmonizome dataset CMAP Signatures of Differentially Expressed Genes for Small Molecules
Set type: small molecule perturbation
Association: gene-small molecule associations by differential expression of gene following small molecule perturbation
Measurement: gene expression by microarray

Increased expression (100):
A1CF A2M ADARB1 ADGRA2 ADORA1 AGMAT AGPS AK2 ALPK1 ANP32A-IT1 APOE APOM AQP3 ARID3A ARTN ATOSB BFSP1 CA9 CAPG CATSPERZ CCDC121 CD1C CD83 CEP162 DRC9
DVL3 DZANK1 EDA ERN2 FLJ11292 FLJ42627 FURIN GRK3 GSTCD HLA-C HYI IFIT5 IL22 IQCK ITGAL KCNG1 KIAA0930 KLF2 LAPTM5 LIMK1 LOC390998 MAGI1 MAP2K5 MERTK MFAP3L
MINDY2 MIR9-1HG MXD3 NAAA NBL1 NOX1 NXPH4 OPA3 OR1D2 PAQR6 PCDHB13 PDE4DIP PDK1 PGGHG PIK3IP1 POLM PTPN21 RAB27B RANBP1 RARA RGS12 RND2 RPL35A RTEL1 SCAPER
SLC12A4 SLC1A7 SLC31A2 SLC4A4 SPN SPOCK3 SYNGR1 TAFAZZIN TAP2 TBX19 TK1 TMPRSS2 TP53I11 TTLL3 TUBA4B USP19 USP34 VASH2 VCPIP1 VIPR1 ZC3H7B ZC3HAV1 ZCCHC24 ZFAND5 ZNF134

Decreased expression (99):
C14orf132, XAB2, TMPRSS4, RAB4B, CCNO, TMPRSS3, PCDHB3, PTPN9, SPSB1, ZNF254, SERTAD3, ZSCAN26, ANXA1, RNASEL, ZNF675, SIDT1, PRRG2, AHDC1, DCP1A, SLCO4A1, TRAPPC14, AGBL5, ITGA5, NT5DC3, HDAC4,
EPHA2, H4C6, ELMO3, LOC202181, AXIN1, CDK3, TPST2, MTRF1, CTNNBL1, H3C8, ASH1L, DNAJC3, TEDC2, ZC3H12A, ZKSCAN3, RFTN1, RAMP1, GSTM2, LRIG1, FSD1, ATAD3A, NDE1, KDM7A, CDC42EP1, KLHL21,
TTC17, TWF2, LRRC20, HDAC11, UBQLN4, GDAP1, ENTPD7, NEAT1, STAG3, ZNF668, H2AC18, CD82, SLC35C1, HP1BP3, GNA13, RPAP2, ZNF557, ARHGAP11A, FNTB, FA2H, GPR27, STBD1, COPS7B, ECSIT, VPS39,
DDX31, SLC9A2, ZFYVE16, ERO1A, PDP1, PCSK7, ZNF324, SUPT3H, PACS1, FAM184A, KRABD4, PTPRU, PEX26, CWC25, FAM30A, DCTN4, PYCR1, TESK2, CBX8, PIGZ, CEP85, IL15RA, XPNPEP3, ZNF248
